Set: Phensuximide
Species: Homo sapiens
Database: Enrichr library LINCS L1000 Chem Pert Consensus Sigs
Set type: genes differentially expressed after treatment with a drug or compound
Resource: https://maayanlab.cloud/sigcom-lincs/#/Download

Up-regulated or higher (248):
AASDHPPT, ACKR3, ACTA2, ACTB, ADAM12, ADAM19, ADM, ADRA2A, AK2, ALDH18A1, ALG5, AMIGO2, AP1S1, APBB2, APOBEC3B, ASH2L, ASPN, ATG3, AZIN1, BST2, C1QBP, CA2, CAB39, CAPZA2, CASP7,
CAVIN3, CCNE2, CCT5, CD164, CD36, CD53, CDCA3, CDCA4, CEACAM5, CGRRF1, CHEK2, CHL1, CIAO3, CILP, CKS2, CLIC5, CNN2, COL10A1, COMMD8, COQ8A, COTL1, CRABP2, CREB3, CRYZ, CTSB,
CTSZ, CXCL14, CXCL9, CYB5R2, CYC1, CYCS, DCPH1, DRAM1, DSCC1, EAF2, EEF1E1, EIF4EBP1, EIF5A, EMP2, ENOPH1, EPHB3, ESR1, ETFA, ETS2, EVI2A, EXOSC4, FABP4, FABP5, FAP, FLT3,
FXYD3, GALNT6, GAPDH, GAS1, GGH, GLT8D2, GOLPH3, GOLT1B, GPX1, GRAMD2B, GREM1, GTPBP8, HACD2, HSPE1, IARS2, IDH3A, IFNGR1, IFRD2, IL1RAP, ILK, ISG20, ITGAE, ITGB1BP1, ITM2C, KLHDC8A,
KRCC1, KRT23, KRT8, LAMP5, LGALS1, LIMA1, LMO2, LOX, LPAR1, LPL, LRRC15, LSM1, LSM5, LUM, LXN, LY96, LYN, LYPLA1, LYZ, MAB21L2, MAIP1, MAP7, MCL1, MDFIC, MEIS1,
MFAP2, MKI67, MMADHC, MMP11, MMP12, MNAT1, MOB4, MPZL2, MREG, MRPL13, MRPL15, MRPS16, MRPS28, MT1E, MYBL2, MYLK, NAT1, NDFIP1, NDUFB5, NME1, NNMT, NOX4, NQO1, NREP, OAZ1,
OIP5, PCLAF, PDGFD, PDGFRL, PDHB, PDIA3, PDIA6, PDLIM3, PEX2, PITX1, PLAC8, PLEKHF2, PLK1, PLN, PLPBP, PNO1, POLE2, PRDX3, PRKAR2B, PSMC3, PTPRC, PTS, PUDP, PYCARD, RAB11FIP1,
RAB1A, RAB25, RAB5IF, RARRES2, RBP1, RCN2, REEP5, ROBO1, RPL39L, RPRD1A, RTN2, RUNX1, SCD, SCGB2A1, SCNN1B, SDC1, SDC2, SELENOT, SERPINF1, SFPQ, SFRP4, SIVA1, SIX1, SLC12A2, SLC25A32,
SLC25A46, SLC30A1, SLC35A3, SLC35A5, SLC39A8, SLC43A3, SLC9D1, SNRNP25, SNRPG, SPOCK1, SPP1, SPRR1A, SPRR3, SRPX2, SSR1, ST6GALNAC2, SUCLG2, SULF1, TAGLN, TFDP1, TFF3, TFRC, THBS1, THBS2, TMED3,
TMEM126B, TMEM132A, TMEM14A, TMEM14B, TMEM165, TMEM45A, TMEM70, TMX1, TOB1, TPGS2, TPM2, TPM4, TRAM1, TRIM14, TRIM16, TXN, TXNDC9, UBE2NL, VANGL1, VBP1, VDR, VLDLR, YIPF5

Down-regulated or lower (245):
WWOX, RUNX3, FAM110B, OFD1, CAPN3, NISCH, MMP7, PNMA2, ALDH1A1, HSPA6, TCN1, WDR13, AKT3, ALDH1A2, RBM6, AGR2, EFNB2, APOD, RPL10, SMARCA1, F2RL1, PLXNB2, TM4SF4, ZNF91, GABBR1,
NCOA1, DNMBP, DDIT3, P2RY13, GPM6B, PENK, KLK2, POGZ, TNFRSF21, GOLGA8A, BACH2, MNT, AMPD3, ANXA13, NASP, S100P, HGD, NUDT11, LETMD1, NBPF10, THOC2, MAMLD1, EZR, ITGAM, DAPK1,
TPSB2, FGG, LTF, ITK, PAK1, PNISR, BRD4, SLC12A7, AQP1, MID1, PELI2, EZH1, CBS, PNN, RERE, TNIK, SERPINA1, MAD1L1, AKR1C1, STK26, FAM117A, KDM6B, F5, NOP53, MGAM,
EIF3L, CRISP3, ALDH6A1, PI4KA, LUC7L3, TTC3, AKR1C3, SOX11, CSGALNACT1, BCL11B, CBX7, SSX1, LEF1, RORA, NTS, COL4A6, ITM2A, BIRC3, FGF13, TPSAB1, SMURF2, BLVRB, RSRP1, ORM1, SCGB1A1,
ARHGAP6, MICAL1, TBL1X, BCR, POLG2, TGFBR2, IFT122, CASP10, PAN2, UFC1, WDR19, HIP1R, UBR4, AUTS2, SULT1C2, GALC, TFPI2, FGFR3, MLPH, RUFY2, ANKRD11, CCR7, NFATC3, CBLB, DDAH1,
RASA4, BPI, SEC62, DCLK1, ERCC5, BBX, AHCYL1, FUCA1, SF3B2, ZNF395, TCTA, KLHDC10, ATP6V1E1, CCNB1IP1, ATP6V1D, SCN3A, S100A12, HPGD, SETD5, ACACA, ABCC5, CLGN, SETBP1, ACADVL, GOLGB1,
TIAM1, FCN1, KDM5A, PLXNA1, KIF1B, ARL4A, TNFAIP2, HGS, TUBB2A, FAM50A, PILRB, NPIPA1, TCTN1, WDR45, AKR1B10, FXYD2, RNF167, PLBD1, SPEN, FGB, HECTD4, PDZD8, COL1A2, TJP2, CHRDL1,
PAGE4, GOLGA8H, PGGHG, LAMC1, BBOF1, MAN2A1, IQGAP2, KDM5D, CX3CL1, ZSWIM8, KLHL21, ZFP36L1, ALOX5, GNA11, HIC2, CEACAM6, EFHC1, AGTR1, KRT1, TKTL1, SLC3A1, DGCR2, CKB, DRC9, CEACAM8,
ATP8A1, NOTCH2NLA, RBM47, CYFIP2, CYP4F3, LMO4, NDNF, KIF21B, PFN2, EPHA4, DKK1, ARG1, PFKL, COL6A2, SRPX, TNFSF10, RBPJ, KLRK1, ABCG2, BCHE, OGA, GCLC, CALCOCO1, RELB, ZBTB18,
ZBTB16, RPS5, IGF2BP3, ABAT, AMT, MAGED1, TARDBP, OTUD3, COCH, GNL2, DIP2C, CDK5RAP3, KAZN, ABCC4, CPA3, SLCO4C1, ABCC3, ABCG1, TGFBR3, TUG1
